Organism: Homo sapiens
Source: Enrichr library L1000 Kinase and GPCR Perturbations
Set type: genes differentially expressed after knockdown, knockout, mutation or overexpression of the named gene
Resource: https://clue.io/

Up-regulated or higher (300):
ABCC9, ABL2, ABR, ACADSB, ADAM17, ADAM18, ADAMTS20, ADRA1A, ADRA1B, ALPI, ARHGAP15, ARSL, ASCC1, ASPH, ASPSCR1, ATP1B4, ATP2A2, ATP4A, BCO1, BFAR, BMP8B, BRIX1, BTG4, BZW2, C12orf43,
C5orf22, C6orf62, CALM2, CAPN1, CARF, CCAR2, CCDC102B, CCDC144A, CCDC88A, CCL20, CCN4, CCR7, CCT8, CD1D, CDC14A, CDCA3, CDKN1B, CEBPG, CEP192, CEP97, CHM, CLCN4, CNOT9, CNTN5, CNTN6,
COA7, COL4A1, COX7A2L, CPQ, CREB5, CRHR2, CRIP1, CRYBA1, CYLC1, CYP26A1, CYRIB, DAP3, DCAF17, DDR1-DT, DGKE, DHX30, DHX34, DHX35, DLX4, DNA2, DNAJA1, DNAJB1, DNAJB4, DOCK5, DSG3,
EGFL6, EGFL7, EI24, EIF3J, ELAC1, EOGT, EPB41L4A, EPB41L5, EWSR1, FAM76A, FARS2, FASN, FGF8, FLJ21369, FOXE1, FTO, GBX2, GLUD1, GM2A, GMFG, GNL3L, GOT1, GRIK1, GRIP1, GRM7,
GSDMD, H2AC13, H2BC3, H2BC6, H2BC7, H3-4, H4C13, H4C5, HACD3, HERC2P3, HLA-DRB4, HMGCS1, HNRNPU, HSD17B2, HSD3B1, HTR7, ICAM1, ICE2, ID2B, IDI2-AS1, IKZF1, IKZF2, IL17A, IL6R, ILRUN,
IMP4, IMPACT, IPO7, IPO9, IRGC, ITGA9, IVNS1ABP, JAM2, KCNJ13, KIAA0319, KLHL23, KLK15, KLRA1P, KRT35, KRT37, LAMA2, LARP1, LDLR, LILRA1, LILRP2, LINC00474, LLPH, LOC100130331, LOC257152, LPAR2,
LRAT, LRRC8D, MACF1, MAGEL2, MANBA, MCCC1, MCF2, MCM3AP, MELTF, MINDY2, MLLT10, MMRN1, MNS1, MPRIP, MRPS18C, MRPS28, MRS2, MRTFA, MSH3, MTF2, MTRF1L, MYCT1, MYEF2, MYH13, MYLK,
NAALAD2, NABP1, NDST1, NDUFAF7, NEK4, NFRKB, NKRF, NOL10, NPY2R, NR2C2, NUDT3, OGFOD3, OLFML2A, OPRM1, OR7C1, ORAI2, OSBPL7, OTUD4, OTULINL, P2RY10, PABPN1, PAFAH1B2, PAXIP1, PCYT1A, PCYT2,
PIP, PIWIL1, PKD2L2, PLEKHA1, PLEKHA2, PMS1, PPEF1, PRKCA, PSAP, PSKH1, PSMD5, PTPN14, PTPRC, PYGO1, RAB35, RAB40C, RABGGTB, RASA3, RASSF8, RBBP9, RBCK1, RECQL5, RELA, REPIN1, RGP1,
RIN3, RPA4, RPL35A, RPL5, RRN3P1, RTF1, RXRG, SAA3P, SART1, SC5D, SCARB1, SDHAF3, SDHC, SEMA3D, SH2D3C, SLC12A4, SLC12A6, SLC12A7, SLC17A6, SLC18A2, SLC18A3, SLC35G2, SLC37A1, SLC6A2, SLC7A4,
SLCO5A1, SMARCE1, SNCG, SNX2, SNX29P2, SOX1, SPG11, SPIDR, SS18, ST20, ST8SIA5, STK4, STX16, SUPT4H1, SUPT6H, SYNJ2BP, TAAR2, TAF13, TBC1D22B, TBCCD1, TCF20, TCF7, TEP1, THRAP3, TMEM156,
TMSB10, TOB1, TPMT, TRMT1L, TRPM3, TSC2, TTTY2, UBTF, UCN, USP2, USP22, VPS33A, WARS2, WIPF1, WNT3, XYLB, YOD1, YTHDC2, ZBTB14, ZBTB35, ZNF165, ZNF280D, ZNF532, ZNF580, ZNF589

Down-regulated or lower (300):
ABCD1 ABI1 ACADVL ACBD3 ACBD4 ACKR2 ADAMTSL4 ADCYAP1R1 AGO1 AIRIM ALPK3 AMBN ANGPTL4 ANTXR1 AOC4P APOOL AQP2 AQP6 AQR ARB2A ASCL3 ATG13 ATOSB BAZ2A BCAP31
BCL9 BCORL1 BDKRB1 BEAN1 BEST1 BICRAL BLCAP BOLA1 BTN3A1 C14ORF56 C1orf159 CACNA1B CACNA1I CACNG1 CCDC134 CCDC9 CDC34 CDC42EP2 CDH15 CDIPT CDK19 CFAP410 CHD8 CHRNE CHRNG
CIAPIN1 CINP CKAP4 CLBA1 CLCN1 CLDN16 CLOCK CTDNEP1 CTPS2 CUZD1 DDX47 DHX32 DKKL1 DMTN DRICH1 DUSP4 DUX1 EEF1AKMT2 EFCAB6 EGR3 EPHA1 EPOR ERCC3 EXTL3 FAN1
FAXDC2 FBXO42 FCF1 FKBP15 FKBP6 FKBPL FLJ20712 FN3KRP FTCD FUT5 FUZ FXR2 FZR1 GABARAPL3 GEMIN6 GJB1 GLP1R GNB1L GOLGA1 GOLGA6A GPATCH2 GPATCH4 GPR31 GPR50 GRTP1
GSK3A GSN-AS1 GSTT2 HACL2 HAGH HAP1 HBQ1 HGFAC HMGXB4 HOXA11 HRH1 HRH3 HTR3B HUS1 IDS IGHA1 IKZF4 INPP4B IQCB1 IRF4 KCNH4 KCNQ4 KIF1C KIR2DS5 KLHDC10
KLHL28 KRT3 KRT32 KRT38 KRT76 KRT8 KRT84 KRT85 KRT9 KRTAP5-9 KSR1 LFNG LIMK1 LMAN1 LOC100506469 LOC440792 LOC441601 LPIN2 LRCH3 LRP10 LY6G6E MAST2 MAZ MBL1P MBOAT2
MCPH1 MCUB ME3 MED16 MEG3 MFHAS1 MMP19 MOK MOS MRPL40 MTMR11 MYL10 MYL7 MYO7A NBR1 NDRG4 NEU2 NFIC NKX2-5 NOL9 NPHP4 NPHS1 NPTN NRG2 NSUN3
NUP153 NUP88 ODAD2 OR1F2P OXSM OXT PANK4 PARK7 PARVB PCDHA2 PCGF1 PDCD1 PDCL PDK2 PDLIM4 PEX11A PEX11B PGAP3 PGRMC1 PIGQ PIKFYVE PITPNB PLA2G3 PLPPR2 POLR2C
POU6F1 PPARD PPM1A PRKACG PRMT2IP PRR5 PRRG2 PSMC5 PSPN PTPN6 RAB27B RBPJL RGR RGS6 RGSL1 RHOT2 RMND5B RNF123 RPL23A RPL32 RPL36A RPN1 RPS10 RPS18 RPS3A
RRP1 RYR3 S1PR2 SAG SAP130 SCAND2P SEMA4C SEMA7A SERPINA10 SGK2 SLC12A9 SLC14A2 SLC16A8 SLC26A1 SLC6A11 SMARCA4 SMIM7 SMO SPAG7 SPATA31C2 SPIN1 SPSB3 SSNA1 STK16 STK38
STX11 SYNPO2L SYT12 TBC1D10B TEX261 TFEB TFPT TIMELESS TMC7 TNFRSF13B TNR TOE1 TOR1A TP53AIP1 TRBC2 TRBV10-2 TRD TRIM27 TRIM62 TRPV1 TRPV5 TSPY1 TUBA1A TWF1 TXNRD2
UBC ULBP2 VAMP3 VSX1 WASHC4 WDCP WNT8B YBX2 ZBTB39 ZBTB7B ZIC4 ZNF273 ZNF358 ZNF419 ZNF444 ZNF446 ZNF629 ZNF646 ZNF688 ZNHIT6 ZP2 ZSCAN2 ZSCAN32 ZSWIM1 ZZEF1

Set: GRIN3A knockdown 96h HCC515
